Gene list: CPC019 MCF7 6H-BRD-K33045404-10.0
Species: Homo sapiens
Database: Enrichr library LINCS L1000 Chem Pert
Set type: genes differentially expressed after treatment with a drug or compound
Resource: https://clue.io/

Up-regulated or higher (51):
IFI44L MLEC DNAH9 SFRP1 ACOX3 KAT8 KAZN IMPG1 BCKDHB DICER1 HUS1 CACYBP GAPDH INF2 HUNK SLC26A1 XK HSPH1 CA14 KRT12 CPNE3 MLN HIF1A ING1 MTCL1
LIMCH1 PTK2B DNM1L HSP90B1 CENPC JUN ASRGL1 GNL3L SLC27A3 ZNF586 KLHL27 ADCY9 AGO2 ZBTB24 CARMIL1 MTMR8 PRPF4 TM4SF1 MELK NAV2 FUBP1 NPHP4 OPRM1 ITGA4 DKFZP434A062
IGHM

Down-regulated or lower (43):
- AKR1C1 (aldo-keto reductase family 1 member C1)
- ANAPC5 (anaphase promoting complex subunit 5)
- AOAH (acyloxyacyl hydrolase)
- APC2 (APC regulator of Wnt signaling pathway 2)
- ARHGAP25 (Rho GTPase activating protein 25)
- ARHGAP35 (Rho GTPase activating protein 35)
- ARSD (arylsulfatase D)
- ASGR2 (asialoglycoprotein receptor 2)
- B3GNT1
- BBLN (bublin coiled coil protein)
- BIRC5 (baculoviral IAP repeat containing 5)
- BMP15 (bone morphogenetic protein 15)
- C11orf71 (chromosome 11 open reading frame 71)
- C6orf62 (chromosome 6 open reading frame 62)
- CACFD1 (calcium channel flower domain containing 1)
- CACNB2 (calcium voltage-gated channel auxiliary subunit beta 2)
- CASP10 (caspase 10)
- CD40 (CD40 molecule)
- CDC42BPA (CDC42 binding protein kinase alpha)
- CHI3L1 (chitinase 3 like 1)
- CMA1 (chymase 1)
- CORO1A (coronin 1A)
- CRB1 (crumbs cell polarity complex component 1)
- CTBS (chitobiase)
- DR1 (down-regulator of transcription 1)
- EPHA7 (EPH receptor A7)
- ERAP1 (endoplasmic reticulum aminopeptidase 1)
- ETHE1 (ETHE1 persulfide dioxygenase)
- GATA3 (GATA binding protein 3)
- GM2A (ganglioside GM2 activator)
- HEBP1 (heme binding protein 1)
- HEMK1 (HemK methyltransferase 1, mitochondrial release factors N(5)-glutamine)
- HSP90AA1 (heat shock protein 90 alpha family class A member 1)
- HSPG2 (heparan sulfate proteoglycan 2)
- INPP5D (inositol polyphosphate-5-phosphatase D)
- JPT2 (Jupiter microtubule associated homolog 2)
- LHFPL6 (LHFPL tetraspan subfamily member 6)
- LPGAT1 (lysophosphatidylglycerol acyltransferase 1)
- NIPSNAP2 (nipsnap homolog 2)
- PRCP (prolylcarboxypeptidase)
- SPDL1 (spindle apparatus coiled-coil protein 1)
- TIPARP (TCDD inducible poly(ADP-ribose) polymerase)
- XPO7 (exportin 7)
